Trametinib (DMSO_Hs 766T
Homo sapiens, Harmonizome dataset Tahoe Therapeutics Tahoe 100M Perturbation Atlas

Trametinib (DMSO perturbation in Hs 766T cell line (Tahoe Therapeutics)

Set type: drug perturbation
Association: gene-drug perturbation associations by differential expression of gene following drug perturbation
Measurement: gene expression by RNA-seq

Increased expression (100):
- MBNL2 (muscleblind like splicing regulator 2)
- IL1RAPL1 (interleukin 1 receptor accessory protein like 1)
- B4GALT5 (beta-1,4-galactosyltransferase 5)
- AHNAK (AHNAK nucleoprotein)
- FNDC3B (fibronectin type III domain containing 3B)
- SULF1 (sulfatase 1)
- CLU (clusterin)
- SAMD9 (sterile alpha motif domain containing 9)
- PARP14 (poly(ADP-ribose) polymerase family member 14)
- EPB41L1 (erythrocyte membrane protein band 4.1 like 1)
- GPRC5A (G protein-coupled receptor class C group 5 member A)
- MYH9 (myosin heavy chain 9)
- NCOA3 (nuclear receptor coactivator 3)
- SEMA5A (semaphorin 5A)
- PLAT (plasminogen activator, tissue type)
- PHLDB2 (pleckstrin homology like domain family B member 2)
- NR3C1 (nuclear receptor subfamily 3 group C member 1)
- IFI44 (interferon induced protein 44)
- MEF2A (myocyte enhancer factor 2A)
- UBE2H (ubiquitin conjugating enzyme E2 H)
- ABCA1 (ATP binding cassette subfamily A member 1)
- ZC3HAV1 (zinc finger CCCH-type containing, antiviral 1)
- KRT17 (keratin 17)
- IFI44L (interferon induced protein 44 like)
- GBP2 (guanylate binding protein 2)
- KDM6A (lysine demethylase 6A)
- ADAR (adenosine deaminase RNA specific)
- SPATS2L (spermatogenesis associated serine rich 2 like)
- STAT1 (signal transducer and activator of transcription 1)
- ANKRD33B (ankyrin repeat domain 33B)
- ABTB2 (ankyrin repeat and BTB domain containing 2)
- SLC6A6 (solute carrier family 6 member 6)
- SAMD9L (sterile alpha motif domain containing 9 like)
- IFIT2 (interferon induced protein with tetratricopeptide repeats 2)
- PRELID2 (PRELI domain containing 2)
- SOD2 (superoxide dismutase 2)
- IFIT3 (interferon induced protein with tetratricopeptide repeats 3)
- ZNFX1 (zinc finger NFX1-type containing 1)
- RNF152 (ring finger protein 152)
- PLEC (plectin)
- MX1 (MX dynamin like GTPase 1)
- TRIO (trio Rho guanine nucleotide exchange factor)
- KIAA1217 (KIAA1217)
- DPYSL3 (dihydropyrimidinase like 3)
- SLC45A4 (solute carrier family 45 member 4)
- ANXA1 (annexin A1)
- RNF213 (ring finger protein 213)
- EGFR (epidermal growth factor receptor)
- DPY19L1 (dpy-19 like C-mannosyltransferase 1)
- IFIH1 (interferon induced with helicase C domain 1)
- EPSTI1 (epithelial stromal interaction 1)
- ZFAND5 (zinc finger AN1-type containing 5)
- IFIT1 (interferon induced protein with tetratricopeptide repeats 1)
- DDX60L (DExD/H-box 60 like)
- WARS1 (tryptophanyl-tRNA synthetase 1)
- MECOM (MDS1 and EVI1 complex locus)
- EPS8 (EGFR pathway substrate 8, signaling adaptor)
- EEF1A1 (eukaryotic translation elongation factor 1 alpha 1)
- RSAD2 (radical S-adenosyl methionine domain containing 2)
- MXRA5 (matrix remodeling associated 5)
- AUTS2 (activator of transcription and developmental regulator AUTS2)
- ITGB8 (integrin subunit beta 8)
- EHF (ETS homologous factor)
- KRT6A (keratin 6A)
- LRP1B (LDL receptor related protein 1B)
- ARRDC3 (arrestin domain containing 3)
- CARMIL1 (capping protein regulator and myosin 1 linker 1)
- DSPP (dentin sialophosphoprotein)
- GLYAT (glycine-N-acyltransferase)
- TXNRD1 (thioredoxin reductase 1)
- GBP4 (guanylate binding protein 4)
- GBP1 (guanylate binding protein 1)
- KRT5 (keratin 5)
- XRN1 (5'-3' exoribonuclease 1)
- NEK7 (NIMA related kinase 7)
- OAS2 (2'-5'-oligoadenylate synthetase 2)
- TKT (transketolase)
- SETBP1 (SET binding protein 1)
- IRF1 (interferon regulatory factor 1)
- CFB (complement factor B)
- PLA2R1 (phospholipase A2 receptor 1)
- DLG1 (discs large MAGUK scaffold protein 1)
- DDX60 (DExD/H-box helicase 60)
- TJP2 (tight junction protein 2)
- ERAP2 (endoplasmic reticulum aminopeptidase 2)
- CPEB2 (cytoplasmic polyadenylation element binding protein 2)
- FOXO1 (forkhead box O1)
- JAK1 (Janus kinase 1)
- ABI3BP (ABI family member 3 binding protein)
- PTGR1 (prostaglandin reductase 1)
- ITPR2 (inositol 1,4,5-trisphosphate receptor type 2)
- FAT2 (FAT atypical cadherin 2)
- AHNAK2 (AHNAK nucleoprotein 2)
- PLCE1 (phospholipase C epsilon 1)
- GUCY1A1 (guanylate cyclase 1 soluble subunit alpha 1)
- APOL1 (apolipoprotein L1)
- FHIP1A (FHF complex subunit HOOK interacting protein 1A)
- OAS3 (2'-5'-oligoadenylate synthetase 3)
- EXOC4 (exocyst complex component 4)
- CYLD (CYLD lysine 63 deubiquitinase)

Decreased expression (100):
- CD55 (CD55 molecule (Cromer blood group))
- GAPDH (glyceraldehyde-3-phosphate dehydrogenase)
- NDRG1 (N-myc downstream regulated 1)
- PALM2AKAP2 (PALM2 and AKAP2 fusion)
- STC1 (stanniocalcin 1)
- FLNB (filamin B)
- CD44 (CD44 molecule (IN blood group))
- ITGA2 (integrin subunit alpha 2)
- RAI14 (retinoic acid induced 14)
- MBNL1 (muscleblind like splicing regulator 1)
- HSP90B1 (heat shock protein 90 beta family member 1)
- TMSB10 (thymosin beta 10)
- ST3GAL6 (ST3 beta-galactoside alpha-2,3-sialyltransferase 6)
- ITGA6 (integrin subunit alpha 6)
- EMP1 (epithelial membrane protein 1)
- LMO7 (LIM domain 7)
- LRRFIP1 (LRR binding FLII interacting protein 1)
- MT2A (metallothionein 2A)
- MTSS1 (MTSS I-BAR domain containing 1)
- NAV2 (neuron navigator 2)
- RPS6 (ribosomal protein S6)
- DUSP6 (dual specificity phosphatase 6)
- SLC35F3 (solute carrier family 35 member F3)
- LOC112694756 (uncharaterized LOC112694756)
- HM13 (histocompatibility minor 13)
- GOLGA4 (golgin A4)
- GNAS (GNAS complex locus)
- IGF2 (insulin like growth factor 2)
- HMGA2 (high mobility group AT-hook 2)
- RASAL2 (RAS protein activator like 2)
- RPS8 (ribosomal protein S8)
- PTMA (prothymosin alpha)
- S100A10 (S100 calcium binding protein A10)
- FOXP1 (forkhead box P1)
- HIVEP3 (HIVEP zinc finger 3)
- MYO10 (myosin X)
- EGR1 (early growth response 1)
- PODXL (podocalyxin like)
- CDK6 (cyclin dependent kinase 6)
- HLA-B (major histocompatibility complex, class I, B)
- OSMR (oncostatin M receptor)
- MACF1 (microtubule actin crosslinking factor 1)
- RICTOR (RPTOR independent companion of MTOR complex 2)
- DOCK5 (dedicator of cytokinesis 5)
- ARL6IP1 (ARL6 interacting reticulophagy regulator 1)
- PDLIM5 (PDZ and LIM domain 5)
- EIF2S2 (eukaryotic translation initiation factor 2 subunit beta)
- RABGEF1 (RAB guanine nucleotide exchange factor 1)
- ENO1 (enolase 1)
- EIF1 (eukaryotic translation initiation factor 1)
- RPS13 (ribosomal protein S13)
- CALU (calumenin)
- RPS3 (ribosomal protein S3)
- PPARG (peroxisome proliferator activated receptor gamma)
- PALLD (palladin, cytoskeletal associated protein)
- ITGA3 (integrin subunit alpha 3)
- FOSL1 (FOS like 1, AP-1 transcription factor subunit)
- MAP4K4 (mitogen-activated protein kinase kinase kinase kinase 4)
- MINDY2 (MINDY lysine 48 deubiquitinase 2)
- FTL (ferritin light chain)
- TOP1 (DNA topoisomerase I)
- RPL35A (ribosomal protein L35a)
- MORF4L2 (mortality factor 4 like 2)
- RPLP2 (ribosomal protein lateral stalk subunit P2)
- FN1 (fibronectin 1)
- CBFA2T2 (CBFA2/RUNX1 partner transcriptional co-repressor 2)
- HSD17B2 (hydroxysteroid 17-beta dehydrogenase 2)
- GNB1 (G protein subunit beta 1)
- CSNK1E (casein kinase 1 epsilon)
- PSD3 (pleckstrin and Sec7 domain containing 3)
- DUSP4 (dual specificity phosphatase 4)
- PRSS23 (serine protease 23)
- CSTB (cystatin B)
- ZEB1 (zinc finger E-box binding homeobox 1)
- WASF2 (WASP family member 2)
- SIPA1L3 (signal induced proliferation associated 1 like 3)
- DCBLD2 (discoidin, CUB and LCCL domain containing 2)
- RPL34 (ribosomal protein L34)
- TOP2A (DNA topoisomerase II alpha)
- SQLE (squalene epoxidase)
- RPLP1 (ribosomal protein lateral stalk subunit P1)
- EFNA5 (ephrin A5)
- HSPA5 (heat shock protein family A (Hsp70) member 5)
- RPS25 (ribosomal protein S25)
- CMIP (c-Maf inducing protein)
- ABL2 (ABL proto-oncogene 2, non-receptor tyrosine kinase)
- RPL37 (ribosomal protein L37)
- TTC3 (tetratricopeptide repeat domain 3)
- TPT1 (tumor protein, translationally-controlled 1)
- RPS19 (ribosomal protein S19)
- GLG1 (golgi glycoprotein 1)
- PSMA7 (proteasome 20S subunit alpha 7)
- ADAMTS16 (ADAM metallopeptidase with thrombospondin type 1 motif 16)
- ASPH (aspartate beta-hydroxylase)
- LDHA (lactate dehydrogenase A)
- CAP1 (cyclase associated actin cytoskeleton regulatory protein 1)
- ACTN1 (actinin alpha 1)
- AKAP9 (A-kinase anchoring protein 9)
- ALCAM (activated leukocyte cell adhesion molecule)
- NLRP1 (NLR family pyrin domain containing 1)
